# MRE-269

Organism: Homo sapiens
Source: Enrichr library LINCS L1000 Chem Pert Consensus Sigs
Set type: genes differentially expressed after treatment with a drug or compound
Resource: https://maayanlab.cloud/sigcom-lincs/#/Download

Up-regulated or higher (247):
ACADVL, ACOT9, ADAM28, ADAM8, ADD3, AGTR1, AHNAK, ALDOB, ALOX5, ANPEP, ANXA1, ANXA3, APOLD1, AQP1, AQP3, AREG, ARG1, ARL4C, ARNT2, ASAH1, ASPM, ATP1A2, ATP1B3, BASP1, BPI,
BTG1, BTG2, C5AR1, C7, CAB39, CAMP, CCNB2, CCR1, CD14, CD163, CD302, CDH17, CDKN1A, CEACAM1, CEACAM5, CEACAM6, CEACAM8, CES1, CFD, CLC, CLEC3B, CLEC7A, CLIC5, COL3A1, CPS1,
CREM, CSF2RB, CSF3R, CSGALNACT1, CTSS, CXCL1, CXCL2, CXCL5, CXCL8, CYBA, CYP1B1, CYP4F3, CYTH1, DACH1, DDB2, DDIT4, DEFA4, DKK3, DMD, DNASE1L3, DUSP22, DUSP4, DUSP5, EDNRB, EFEMP1,
EFNB2, EHD3, EIF1AY, ELANE, EMP3, ENPP4, EPB41L3, EPHA3, FCGBP, FCGR3B, FCN1, FEZ1, FGFR3, FGR, FNBP1, FOXF1, FPR1, GATM, GGH, GJA1, GLUL, GPM6B, GPSM2, GRAMD1B, GRK5,
GRN, GSDMB, GSTP1, GZMB, HBB, HECA, HEPH, HMGB3, HMGCS2, HMMR, HOPX, HPGD, HSD17B6, IER5, IFNGR1, IGFBP2, IGFBP4, IL10RA, IL1R1, IL2RG, IRAK3, IRS2, ITPRID2, IVNS1ABP, JAK1,
JCHAIN, KDM5D, KIF13B, KIF20A, KYNU, LGALS3, LGALS4, LIMCH1, LTBP1, LTF, LUM, LXN, MAFB, MCL1, MDFIC, MGAM, MID1, MMP19, MMP8, MMP9, MNDA, MPO, MRPS16, MS4A3, MUC13,
MYO1F, NAMPT, NBPF10, NDC80, NES, NETO2, NQO2, NRN1, NSD2, NUP85, OLFM1, OLFM4, PAN2, PBK, PBX1, PCDH9, PDE2A, PDE4B, PDE4D, PELI1, PER1, PFKFB3, PID1, PLA2G7, PLAUR,
PLBD1, PLK1, PLSCR1, PPP1R16B, PPP3CA, PRG2, PRKCB, PRSS3, PRTN3, PTPRC, PXMP2, RAB13, RAB31, RAPGEF4, RASSF2, RGCC, RGS2, RNASE1, RNASE2, S100A12, S100A8, S100A9, S100P, SAMSN1, SARAF,
SEC14L1, SELL, SEMA5A, SERPINB5, SERPINB6, SERPINB9, SGK1, SIK1, SLA, SLC16A6, SLC1A1, SLC35E2B, SLC4A4, SLC7A7, SMPDL3A, SNCA, SORL1, SPAG5, TCIM, TCN1, TFPI, TGFBI, THBD, THEMIS2, TIMP1,
TIPARP, TLR4, TM4SF20, TMEM100, TMEM176B, TMSB15A, TMT1A, TNFRSF1B, TOB1, TREM1, TSPAN8, TXNIP, WDTC1, WFDC1, WIPI1, WLS, XYLT1, ZBTB16, ZBTB18, ZMIZ1, ZNF589, ZSWIM8

Down-regulated or lower (244):
GPC3, JMJD6, KRT18, MBP, SSR3, YTHDF1, LY86, RABGGTB, RAB3B, NOC3L, DENND2D, RAP1GAP, SCGB1D2, RSAD2, DHCR24, RPP40, ESR1, TWIST1, IGSF1, PLAAT4, SERPINI1, TRIB3, FN1, GMPR, PMAIP1,
UBE2J1, HDAC9, RIOX2, NUAK1, WFDC2, TNFSF10, VLDLR, COL10A1, FBXO2, TIMM9, CXCL10, ZNF91, PDZD2, SCNN1A, ADRB2, NAA15, PSAT1, PDZK1IP1, NOLC1, RRAGD, SMYD3, CX3CR1, USP13, KRT23, RAD51C,
ENOPH1, ELP1, CALR, STK39, CBS, PYCR1, DDX47, SPON2, SCGB2A2, LRRC8D, PDGFRL, MSMO1, SCARB1, PECR, PGAM1, ING3, BAG3, EIF4EBP1, CEBPZ, MPHOSPH10, DLK1, MRPL42, DDX10, MTF2, KRT14,
SEZ6L2, LEF1, GNL3, EEF1E1, MRTO4, BBX, PTK7, RHOB, DDIT3, KAZN, CHORDC1, CLGN, PDGFA, DENR, CXCL11, LRP8, TTC27, TRIAP1, GRB10, NPTX2, C1S, RSL1D1, MED1, ATP6V0E2, AFP,
SPP1, TERT, MTERF3, SRPRB, SFRP4, CCDC59, MRS2, A2M, SERPINA5, NAV3, IPO7, HLF, AACS, EIF5A, NREP, ASNS, LYRM4, CNN3, PEG3, CD9, MSLN, PEBP1, LOX, NR1D2, HSPB1,
FGFR1, FNDC3B, CNPY3, LRRC15, RWDD1, GDF15, CCNA1, GALNT12, GTPBP8, MUC16, HPD, GATC, MMP11, RRP1B, ZNHIT6, NNMT, LAPTM4B, MT1E, REXO2, TNFSF4, VTCN1, CLDN10, IFRD2, PTRH2, C3,
PEG10, ITGB1BP1, APOC2, CFI, LRPPRC, COMP, COQ8A, AMBP, NVL, CHI3L1, GPX3, KRT7, WT1, RRP15, DPH2, MMP7, TFAM, ECHDC2, PUS7, GPNMB, ZNF430, FGG, GPR18, ZMAT3, SLC2A1,
SCPEP1, SNX10, CCNB1IP1, PLOD2, ATIC, GNPTAB, CASD1, ENPP1, MUC5B, TRIM13, DHRS2, NOL11, EVL, YRDC, IGF2BP3, RBP4, ANAPC1, SCG5, OXTR, NFE2L2, COL2A1, FAM162A, STAR, GCLM, DSP,
UVRAG, FOLR1, NIP7, SCGB2A1, ASS1, AK4, CHP1, PAK1IP1, NUPR1, NDUFAF4, ZC3H15, PHGDH, MATN3, ASRGL1, FGB, UXS1, GADD45B, WDR12, CCT8, QPRT, TRIB2, PLK2, PUM3, SC5D, HMGCS1,
BCAT1, MAOB, HSPD1, LAMP5, PSMD11, PSPH, RGS4, XPOT, AMIGO2, CAP2, PNO1, FAP, HSPA8, MFAP5, SCD, HSPE1, DHCR7, RRAGC, NME1
